TSPAN12
Homo sapiens, CM4AI KOLF21J CRISPRi Gene Perturbation Atlas, Harmonizome

Up-regulated genes (256):
TMEM191B, NPIPB7, ST8SIA4, NR4A3, CKAP2L, INSL3, CLCA1, TAF4, HCRTR2, TMEM126A, RHOJ, SLX1B, NR4A2, CD22, MDFIC2, AFM, GBP6, OR10A6, SCIN, COX6A2, C10orf71, ALKBH1, CD80, DHX57, FYB2,
RAPSN, SERTM2, CNTNAP4, PROM2, CD59, GNAI2, CLEC19A, LRRC3C, DCAF4L1, SERPINA5, TRIM15, NPIPA9, RGCC, CCDC184, GJD4, CD1D, LOC124903317, SAP25, HAS1, CA5A, H4C12, POU2F1, POU4F3, ISM2, LPO,
CARD6, FEM1A, CX3CL1, HHEX, CGB7, M6PR, TOGARAM1, UPK3A, NDUFS5, SLC22A8, IL12RB1, NIPAL4, PDCD1LG2, AVP, CYP26A1, MAGOH, VN1R1, TMEM156, HSF5, C17orf113, TMEM176B, SPAG4, TMEM255A, ZYX, ATP1A4,
CD68, DCAF12L2, LBHD1, ITGB7, IL22RA1, IRX5, VSTM1, CFC1, ZNF793, ADH1B, RDH16, VHL, PARP3, IFIT2, HDAC7, MUCL1, SLC5A1, P2RX7, SYT15, CHRNB4, PHB2, TEX29, KIAA0513, SPATA45, AMDHD1,
POM121L2, THRSP, SLC29A1, HACD3, CFAP299, NPFFR1, AQP3, ZNF593OS, SLC22A25, TMEM190, CD300A, ACP7, WNT11, CDO1, PRB2, CREG2, TSHZ1, ZNF92, SPINT4, PIGZ, FAM90A26, CSE1L, EEIG1, PDZRN4, IFI6,
PSMG4, B3GNT3, ZIC4, CTSW, WNT2, ATG9B, MYO3B, PPP1R3C, TGM1, MS4A4E, ISLR2, SDSL, HS3ST6, GATAD1, KNDC1, FAM237B, ANXA13, MILR1, GMFG, TAB1, GIPC3, CLCN4, TMEM91, TBC1D3I, P2RX3,
CFHR3, MALRD1, DPYSL5, TRIM29, SCRT1, CRH, CIBAR2, LRPPRC, POSTN, WRN, CLCA2, PNLIPRP1, FAM25G, ARL6IP6, ANXA2R, KLLN, IL9R, GPR156, ESPNL, PRR7, NEURL1B, COX8C, CORO2A, GJC2, FCER1G,
GPC4, GTSF1, TGIF2, RASA2, CPHXL, ZNF492, OR2A25, RENBP, F11, PGBD4, SF3B1, TAP1, KLHDC1, ZNF571, RFPL3, TKTL1, AWAT2, CCR3, C5orf15, ATOH1, TMEM225B, TMEM86B, SEH1L, CSNK2A3, F5,
PNRC2, TCEAL4, VSX2, RSPH1, CIITA, L3MBTL2, ABCA9, SLC25A31, RORB, TDRD6, C11orf16, POPDC2, MS4A18, MEIS2, GSTM5, CD34, MESP1, OLFM3, PRPH, AKR1A1, STRIP2, IMPG1, PITX2, SERPINB5, MIOX,
DR1, GALR2, TBPL1, TBC1D26, LGALS7B, DND1, BSCL2, LRRC26, ABTB2, ZAR1, ZNF705D, SMIM17, DCLK2, AIPL1, PIGV, EFCAB3, TRIM73, GATA6, CFAP53, SMUG1, ARSL, RCCD1, MARCHF6, GRK7, KLRF1,
FPR1, AHCYL1, BEND7, TIMP3, CCL27, HBA2
